Set: LJP005 HS578T 24H-PD-184352-3.33
Species: Homo sapiens
Database: Enrichr library LINCS L1000 Chem Pert
Set type: genes differentially expressed after treatment with a drug or compound
Resource: https://clue.io/

Up-regulated or higher (78):
ME1 PDZK1IP1 H2AC6 CHI3L1 CD58 IL13RA1 PDIA5 CD59 NPR3 TM9SF3 TSC22D3 POSTN KIT AOC1 PAWR GSTM3 OBSL1 LPL SQLE DDR1 GSN ENTPD1 ECHDC2 EXOSC4 SIDT2
PDCD4 MEIS2 QPRT FTH1 RNF11 LYZ BST2 ISG15 AIF1 ITGAV PALLD CRYAB REEP1 MIR22HG MFAP5 BEX3 PRDX2 ATP1B1 TMEM45A SLC67A1 FLRT3 MBNL2 HSPB8 IDH2 S100A9
HBD LCN2 SC5D RASSF2 ASS1 TFRC HMOX1 ITGB2 LGALS3 RBP1 CA1 RCN1 CXCL2 RAB9A FAM8A1 FOLR1 CEBPD C1orf54 MSMO1 IFITM1 TSPAN13 MMP9 CDKN1C IL32 MATN2
NXN S100A8 NDRG1

Down-regulated or lower (121):
- ACYP1 (acylphosphatase 1)
- ADRB2 (adrenoceptor beta 2)
- AKAP7 (A-kinase anchoring protein 7)
- ANKRD28 (ankyrin repeat domain 28)
- AQP3 (aquaporin 3 (Gill blood group))
- ARL6IP1 (ARL6 interacting reticulophagy regulator 1)
- ASF1B (anti-silencing function 1B histone chaperone)
- ASPM (assembly factor for spindle microtubules)
- ATAD2 (ATPase family AAA domain containing 2)
- AURKB (aurora kinase B)
- BRCA1 (BRCA1 DNA repair associated)
- CCNA2 (cyclin A2)
- CCND1 (cyclin D1)
- CCNF (cyclin F)
- CDC25A (cell division cycle 25A)
- CDC45 (cell division cycle 45)
- CDC6 (cell division cycle 6)
- CDCA3 (cell division cycle associated 3)
- CDCA4 (cell division cycle associated 4)
- CDK1 (cyclin dependent kinase 1)
- CENPU (centromere protein U)
- CEP55 (centrosomal protein 55)
- CHEK2 (checkpoint kinase 2)
- CKS1B (CDC28 protein kinase regulatory subunit 1B)
- CRISP3 (cysteine rich secretory protein 3)
- DBF4 (DBF4-CDC7 kinase regulatory subunit)
- DCK (deoxycytidine kinase)
- DDX3Y (DEAD-box helicase 3 Y-linked)
- DHFR (dihydrofolate reductase)
- DHRS2 (dehydrogenase/reductase 2)
- DNAJC9 (DnaJ heat shock protein family (Hsp40) member C9)
- DSCC1 (DNA replication and sister chromatid cohesion 1)
- DTL (denticleless E3 ubiquitin protein ligase adapter)
- DUSP3 (dual specificity phosphatase 3)
- ECM1 (extracellular matrix protein 1)
- EGFR (epidermal growth factor receptor)
- EIF1AY (eukaryotic translation initiation factor 1A Y-linked)
- EMP1 (epithelial membrane protein 1)
- ESPL1 (extra spindle pole bodies like 1, separase)
- ETV1 (ETS variant transcription factor 1)
- EXO1 (exonuclease 1)
- FABP5 (fatty acid binding protein 5)
- FANCG (FA complementation group G)
- FANCI (FA complementation group I)
- FBXO5 (F-box protein 5)
- FEN1 (flap structure-specific endonuclease 1)
- FOSL1 (FOS like 1, AP-1 transcription factor subunit)
- FOXM1 (forkhead box M1)
- GABBR2 (gamma-aminobutyric acid type B receptor subunit 2)
- GABRP (gamma-aminobutyric acid type A receptor subunit pi)
- GALNT12 (polypeptide N-acetylgalactosaminyltransferase 12)
- GINS1 (GINS complex subunit 1)
- GMNN (geminin DNA replication inhibitor)
- GNG11 (G protein subunit gamma 11)
- GTSE1 (G2 and S-phase expressed 1)
- H4C3 (H4 clustered histone 3)
- HJURP (Holliday junction recognition protein)
- HMGA1 (high mobility group AT-hook 1)
- HMGA2 (high mobility group AT-hook 2)
- IFRD2 (interferon related developmental regulator 2)
- JUN (Jun proto-oncogene, AP-1 transcription factor subunit)
- KDM5D (lysine demethylase 5D)
- KIF11 (kinesin family member 11)
- KIF15 (kinesin family member 15)
- KIF18B (kinesin family member 18B)
- KIF4A (kinesin family member 4A)
- LIG1 (DNA ligase 1)
- LMNB1 (lamin B1)
- MAD2L1 (mitotic arrest deficient 2 like 1)
- MAFF (MAF bZIP transcription factor F)
- MCM10 (minichromosome maintenance 10 replication initiation factor)
- MCM3 (minichromosome maintenance complex component 3)
- MCM4 (minichromosome maintenance complex component 4)
- MCM5 (minichromosome maintenance complex component 5)
- MCM7 (minichromosome maintenance complex component 7)
- MELK (maternal embryonic leucine zipper kinase)
- MSH2 (mutS homolog 2)
- MYBL1 (MYB proto-oncogene like 1)
- MYBPC1 (myosin binding protein C1)
- MYO10 (myosin X)
- NCAPD2 (non-SMC condensin I complex subunit D2)
- NCAPG2 (non-SMC condensin II complex subunit G2)
- NDC80 (NDC80 kinetochore complex component)
- NEIL3 (nei like DNA glycosylase 3)
- NEK2 (NIMA related kinase 2)
- NEMP1 (nuclear envelope integral membrane protein 1)
- NET1 (neuroepithelial cell transforming 1)
- NETO2 (neuropilin and tolloid like 2)
- NFE2L3 (NFE2 like bZIP transcription factor 3)
- NT5E (5'-nucleotidase ecto)
- PCLAF (PCNA clamp associated factor)
- PCNA (proliferating cell nuclear antigen)
- PLAU (plasminogen activator, urokinase)
- PNP (purine nucleoside phosphorylase)
- RAD51 (RAD51 recombinase)
- RAD51AP1 (RAD51 associated protein 1)
- RFC3 (replication factor C subunit 3)
- RFC5 (replication factor C subunit 5)
- RNASEH2A (ribonuclease H2 subunit A)
- RRM2 (ribonucleotide reductase regulatory subunit M2)
- SERPINB2 (serpin family B member 2)
- SLC16A6 (solute carrier family 16 member 6)
- SMAGP (small cell adhesion glycoprotein)
- SMC2 (structural maintenance of chromosomes 2)
- SOX9 (SRY-box transcription factor 9)
- SPC25 (SPC25 component of NDC80 kinetochore complex)
- SPOCK1 (SPARC (osteonectin), cwcv and kazal like domains proteoglycan 1)
- STMN1 (stathmin 1)
- STX1A (syntaxin 1A)
- SV2B (synaptic vesicle glycoprotein 2B)
- TACC3 (transforming acidic coiled-coil containing protein 3)
- TFPI2 (tissue factor pathway inhibitor 2)
- TLR4 (toll like receptor 4)
- TOP2A (DNA topoisomerase II alpha)
- TRIP13 (thyroid hormone receptor interactor 13)
- TYMS (thymidylate synthetase)
- UBE2C (ubiquitin conjugating enzyme E2 C)
- UBR7 (ubiquitin protein ligase E3 component n-recognin 7)
- USP1 (ubiquitin specific peptidase 1)
- YKT6 (YKT6 vesicular SNARE protein)
- ZWINT (ZW10 interacting kinetochore protein)
